BRD-K47598052_-666_HT29_6.0_h_10.0_um
Homo sapiens, Harmonizome dataset LINCS L1000 CMAP Signatures of Differentially Expressed Genes for Small Molecules

Set type: small molecule perturbation
Association: gene-small molecule associations by differential expression of gene following small molecule perturbation
Measurement: gene expression by L1000 assay

Increased expression (24):
ERBB3, RPS4Y1, CCNG2, MAGED2, HBP1, CDKN1B, SFRP4, 1060P11.3, SLC35E2B, KLHDC2, TSC22D3, HERPUD1, RBM47, EGFL6, MAGED1, EIF1AY, WFDC2, EFNA1, SOX4, SSPN, CTDSP2, WBP1L, NRIP1, MAOA

Decreased expression (47):
- S100A9 (S100 calcium binding protein A9)
- PTGS2 (prostaglandin-endoperoxide synthase 2)
- GEM (GTP binding protein overexpressed in skeletal muscle)
- PHLDA1 (pleckstrin homology like domain family A member 1)
- CXCL8 (C-X-C motif chemokine ligand 8)
- STOM (stomatin)
- STK17A (serine/threonine kinase 17a)
- FOSL1 (FOS like 1, AP-1 transcription factor subunit)
- HBEGF (heparin binding EGF like growth factor)
- TNFRSF12A (TNF receptor superfamily member 12A)
- MSMO1 (methylsterol monooxygenase 1)
- PTRH2 (peptidyl-tRNA hydrolase 2)
- MCL1 (MCL1 apoptosis regulator, BCL2 family member)
- DPH2 (diphthamide biosynthesis 2)
- PEA15 (proliferation and apoptosis adaptor protein 15)
- EIF4E (eukaryotic translation initiation factor 4E)
- P2RX5 (purinergic receptor P2X 5)
- DKK1 (dickkopf Wnt signaling pathway inhibitor 1)
- PNP (purine nucleoside phosphorylase)
- HMGCS1 (3-hydroxy-3-methylglutaryl-CoA synthase 1)
- TPM4 (tropomyosin 4)
- TFF3 (trefoil factor 3)
- RGS2 (regulator of G protein signaling 2)
- PSMD12 (proteasome 26S subunit, non-ATPase 12)
- TUBB2A (tubulin beta 2A class IIa)
- NOP2 (NOP2 nucleolar protein)
- CYP51A1 (cytochrome P450 family 51 subfamily A member 1)
- IDI1 (isopentenyl-diphosphate delta isomerase 1)
- DUSP14 (dual specificity phosphatase 14)
- LDLR (low density lipoprotein receptor)
- ENC1 (ectodermal-neural cortex 1)
- AREG (amphiregulin)
- KPNA2 (karyopherin subunit alpha 2)
- CHORDC1 (cysteine and histidine rich domain containing 1)
- S100A8 (S100 calcium binding protein A8)
- NOP16 (NOP16 nucleolar protein)
- CTPS1 (CTP synthase 1)
- TMEM158 (transmembrane protein 158)
- PHLDA2 (pleckstrin homology like domain family A member 2)
- FHL2 (four and a half LIM domains 2)
- RRS1 (regulator of ribosome synthesis 1)
- CDC25A (cell division cycle 25A)
- GPRC5A (G protein-coupled receptor class C group 5 member A)
- INPP1 (inositol polyphosphate-1-phosphatase)
- TSC22D2 (TSC22 domain family member 2)
- JMJD6 (jumonji domain containing 6, arginine demethylase and lysine hydroxylase)
- MYC (MYC proto-oncogene, bHLH transcription factor)
